Set: Panobinostat + 5-Azacytidine U266 24hr-10nM GSE56623
Species: Homo sapiens
Database: Enrichr library RNA-Seq Disease Gene and Drug Signatures from GEO
Study: GSE56623
Set type: genes differentially expressed between conditions of a GEO RNA-seq study
Resource: http://www.ncbi.nlm.nih.gov/geo/

Up-regulated or higher (498):
ACTG1, ACTN4, ACTR2, ADAR, ADO, AHNAK, AKAP13, AKIRIN1, ALAD, ALDOC, ANXA11, ANXA2, ANXA5, ANXA6, AP3D1, APLP2, ARF3, ARL6IP1, ARL6IP5, ARPC2, ARPC5, ASAH1, ASS1, ATOX1, ATP1B3,
ATP5F1A, ATP5F1B, ATP5MC3, ATP6V0A1, ATP6V0C, ATP6V0D1, ATP6V1A, ATP6V1C1, ATP6V1E1, ATP6V1G1, ATP8B2, B2M, B4GALT1, BAZ2A, BCAP31, BIRC3, BSG, BTBD1, BTF3, BZW1, CABLES1, CACYBP, CALCOCO2, CALM1, CALM3,
CAP1, CAPRIN1, CAST, CBR1, CBX3, CCDC50, CCDC69, CCL3, CCL3L3, CCPG1, CCT4, CD63, CD74, CDC37, CDC42, CDKN1A, CHCHD2, CHD4, CHP1, CLDND1, CLGN, CLTC, CMTM6, CNN2, COPA,
COPB1, CORO1C, COX6A1, COX7A2L, CPNE3, CREG1, CTDSP2, CTNNA1, CTSA, CTSB, CTSD, CTSZ, CUL4B, CYCS, CYFIP2, CYTH1, DCAF6, DDX17, DDX3X, DLD, DLG1, DNAJC10, DNAJC8, DUSP5, DYNC1H1,
DYNLL2, EEF1A1, EEF1G, EHD3, EID1, EIF2AK3, EIF2AK4, EIF3A, EIF3E, EIF3F, EIF3G, EIF3H, EIF3L, EIF3M, EIF4A2, EIF4B, EIF4EBP2, EML4, EPB41L2, EPG5, ERICH3, F11R, FAM3C, FAU, FKBP8,
FLNA, FLNB, FOXN3, FTH1, FTL, FXR1, FYTTD1, G3BP1, G6PD, GABARAP, GABARAPL2, GALNT2, GATM, GDI1, GIPC1, GLO1, GM2A, GMPR2, GNAI2, GNS, GOLM1, GOLM2, GPR108, GRINA, GRN,
GTF2F1, H1-0, H1-2, H2AC11, H3-3B, HADHA, HK1, HLA-A, HLA-B, HLA-DRA, HLA-DRB1, HLA-E, HMOX1, HNRNPA1, HNRNPA2B1, HNRNPF, HNRNPH2, HNRNPU, HSP90AA1, HSP90AB1, HSPA4, HSPA8, HSPB1, IARS2, ID2,
ID3, IDH2, IGF2R, IK, IPO7, IST1, ITGB1, JAK1, JPT1, JUP, KIDINS220, KIF1B, KIF5C, KLF6, KLHL24, KRAS, LAMP1, LAMP2, LASP1, LCP1, LDHB, LGALS1, LGMN, LIPA, LITAF,
LPIN1, LRBA, LRPPRC, LTA4H, LTBP1, M6PR, MAGEA3, MAGEA4, MAGEB2, MAN2B1, MAP1LC3B, MAP2K2, MAPK1, MAPKAPK2, MATR3, MBNL1, MDH1, MEF2C, MEGF9, MFSD1, MKNK2, MKRN1, MPZL1, MSN, MT-ATP6,
MT-CO1, MT-CO2, MT-CO3, MT-CYB, MT-ND1, MT-ND5, MT-ND6, MTPN, MTRNR2L12, MTRNR2L8, MTURN, MYH9, MYL12A, MYL12B, MYL6, NACA, NAMPT, NAP1L1, NCMAP, NCOA4, NDFIP1, NDRG1, NEFL, NEO1, NEU1,
NFE2L3, NOC2L, NONO, NOP53, NOTCH2, NOTCH2NLA, NPC2, NPM1, NPTN, NRDC, OAS1, OAS2, OAT, OGA, OPTN, OS9, OSBPL9, PABPC1, PABPC4, PAIP2, PAPSS1, PBX1, PBXIP1, PCM1, PCMT1,
PDCD4, PDE3B, PEG10, PEPD, PGK1, PJA2, PKM, PLD3, PLIN3, PLXNA4, POR, PPA1, PPM1G, PPP1CC, PRCP, PRDX1, PRDX5, PRDX6, PRKACA, PRKCSH, PRKD3, PRR13, PRRC2C, PSAP, PTBP3,
PTP4A2, PTPN11, PTPRF, PXDN, QARS, QSOX1, RAB31, RAB7A, RABGAP1L, RACK1, RAP1B, RAPGEF2, RCN2, RFLNB, RHOA, RHOC, RNF11, RNF13, RPL10, RPL10A, RPL11, RPL12, RPL13, RPL13A, RPL14,
RPL15, RPL17, RPL18, RPL18A, RPL19, RPL22, RPL23, RPL23A, RPL23AP42, RPL24, RPL26, RPL27, RPL27A, RPL28, RPL29, RPL3, RPL30, RPL31, RPL32, RPL34, RPL35, RPL35A, RPL36, RPL36A, RPL37,
RPL37A, RPL38, RPL39, RPL4, RPL41, RPL5, RPL6, RPL7, RPL7A, RPL8, RPL9, RPLP0, RPLP1, RPLP2, RPS10, RPS11, RPS12, RPS13, RPS14, RPS15, RPS15A, RPS16, RPS17, RPS18, RPS19,
RPS2, RPS20, RPS21, RPS23, RPS24, RPS25, RPS27, RPS27A, RPS28, RPS28P7, RPS29, RPS3, RPS3A, RPS4X, RPS4Y1, RPS5, RPS6, RPS7, RPS8, RPSA, RTN3, RTN4, RUBCN, SDCBP, SELENOT,
SERF2, SERINC1, SERINC3, SERPINI1, SF3B1, SGPP1, SGTA, SH3KBP1, SKAP2, SKIC3, SKP1, SLC25A23, SLC25A3, SLC25A39, SLC38A2, SLC39A6, SMARCA5, SND1, SNN, SNX29, SOD1, SORT1, SPAG9, SPRING1, SPTAN1,
SPTBN1, SQSTM1, SRPK2, SSR4, ST13, STAT1, STIM1, STIP1, STK10, STK17B, STOM, STX7, SYT11, TAGLN2, TANC1, TAX1BP1, TBL1XR1, TCF4, TCP1, TGFB1, TIMP2, TKT, TLN1, TM9SF2, TMBIM6,
TMCO1, TMED2, TMEM123, TMEM205, TMSB10, TMSB4X, TNFSF9, TOMM20, TOP2B, TPM3, TPP1, TPR, TPRG1L, TPT1, TRAM1, TTC3, TUBA1A, TUBA1C, TUBB4B, TUFM, TXNIP, TYK2, UBA52, UBB, UBC,
UBL5, UBR4, UBR5, USP9X, VAMP7, VAPA, VAT1, VCL, VDAC1, VDAC2, VIM, VPS26C, VPS35, WASF2, WASHC2A, WDR1, WDR26, WDTC1, YPEL5, YWHAB, YWHAQ, YWHAZ, ZMIZ2

Down-regulated or lower (498):
ZWINT MCM7 NARS1 PSMB5 NME1 CLIC4 URM1 LONP1 E2F1 TRA2B CD99L2 CD48 PPIA CNOT9 GRWD1 TMEM184B XRCC6 ALDOA TSPY4 CCNA2 HMGN2 NMT1 TIMM13 SEC61A1 ANP32B
EMC10 TIMM44 SRSF1 TRIB1 PAGE2 WIPF1 TMPRSS3 KIF23 PSME2 AC010970 MYBL2 IL6R HINT1 ARPC4 ECPAS RANBP1 SSR2 SCNN1B CDV3 CSE1L FAM167A TFDP1 POU2F2 MBD3 PYCR2
CD44 CAMKK2 UHRF1 PDIA4 IL6ST KIF11 ZFP91 PSMD7 SMC2 SRSF7 ARSB KCNA3 NME2 TMEM97 NNT NUCKS1 ARHGAP11A KEAP1 ICAM1 GAPDH CD59 ATP5MF HNRNPAB TUBG1 RALGPS2
PPP1CA IFNAR1 NUCLEOLIN EMC1 CDK1 SRPRB ACAT2 TSPY9 RAB36 DCC RBM39 ERP29 HDGF TPX2 MAGEC1 KPNB1 DAP TENT5C SELENOH LTAP1 MYCL NUSAP1 NHERF1 ANP32E RBMX
GYPC KIFC1 CD180 FUBP1 DDX39A SLC7A5 IGLV2-8 HIPK2 SELPLG MRPS2 EIF4G2 MGAT3 CYC1 TXNDC11 PRCC PSMC5 HSPD1 COX8A YWHAH IGKV3-20 JPT2 DNAJC9 NUP210 RALY PRELID1
TNFRSF17 S1PR2 HOMER3 DKC1 SRSF2 PPIF TNPO1 CADM1 PHF19 UNG LMNB2 CLN6 VPS51 MICOS13 DDX21 PCNA RAVER1 SHISA5 WDR6 CCT5 PCBP1 TUBB MARS1 TAPBP FASN
POLE3 CDC25A SUPT16H NME1-NME2 INPP5D NLRP11 RAN LDLRAP1 SPAG5 RPN1 CCNB2 LAPTM5 TMED1 EIF2S2 LDHA P4HB CMPK1 HSP90B1 PCLAF CCDC34 S100A4 TMEM214 MAN1A1 CLPTM1L CHST15
SHCBP1 XPOT PHACTR1 CANX ERGIC3 SEC24A DHFR PSMD8 CFLAR RNH1 CDCA8 PMVK PRDM5 ABCE1 PLP2 FEN1 B4GALNT1 MAN2A1 SPCS2 FADS2 MINDY3 ADI1 EXO1 PFN1 KCNN3
MIF MRPL1 SMARCB1 SRSF3 TMPO SYNCRIP HCFC1 AZIN1 SKA1 ANXA7 TRIP13 GSTP1 STMN1 PIM2 PRC1 TMX2 CDKN2C RRM1 C12orf57 SLC6A9 YARS1 MCM2 TK1 ADPGK IRF4
ALYREF NCSTN FANCI ARHGDIA ATF5 E2F2 CKS1B PRMT1 TSPY1 RPA2 HNRNPC SRGN IPO4 MBNL3 SCAMP3 PDIA6 PSMA7 CCNB1 RRM2 DTL ORAI2 ATP2A3 POU2AF1 CALR IGLC2
BUB1B BCLAF1 RAD23A MTDH DDX56 IFNAR2 NUP188 JAK3 SNTB1 PPP1R16B DAZAP1 PUF60 IRAK1 ODC1 ANAPC7 SLC1A5 PSMC3 EIF6 CDCA5 CORO1A PHGDH CYTIP SNRPB HMCES TOR3A
SNRPC SEC13 PRRC2A CSDE1 WDR76 TUBA1B NDUFA13 IARS1 ATF4 MLEC UFC1 SKA2 SCPEP1 EIF1 ILF2 CTPS1 SF3B3 TSPAN7 ITGA4 VOPP1 SAE1 ADORA2A TACC3 ELL2 PRKDC
CDK4 ADSL MAZ PRDX3 MYDGF BUB1 ATP5MC2 LMAN2 EIF4A1 CIRBP NEMP1 ALDH1L2 RCC2 ENO1 PTPA U2AF2 PYCR1 RASGRP3 PA2G4 NECTIN1 TIMCC SLC25A19 HCLS1 MCM3 MAD2L1
RACGAP1 WDR82 EIF4G1 HSPA5 TRAM2 SET BCL2L1 ITGA8 HNRNPUL1 POLR2D BTN3A2 BIRC5 MCM5 MRPL49 LSM3 TSPY10 RAC2 RPN2 GTF3A MSI2 PMF1 TCF3 SDF4 PSMD11 BANF1
PGD IGLC1 H2AZ1 CCR2 SELENOI HMGB1 ALG3 IL2RG VCP YBX1 SLC1A4 NDUFB2 LAX1 GNAS IGKJ1 PTBP1 EIF5 MTHFD2 DYNC2I2 MCM4 IGHA2 CLIC1 FARSA QPCT MT-ND4L
LRRK1 TRBC1 VBP1 CEP55 RBM14 SLC25A6 SMC1A HMGB2 CBX5 GARS1 DTYMK MSH2 NFE2L1 WARS1 DPH2 ATP2A2 PLXNC1 HAUS2 PIEZO2 TYMS STOML2 CXCR4 FOXM1 TMEM109 AURKA
CCND2 MLST8 ASF1B CD28 MDM2 ZBTB38 PSAT1 MRPS18B MAPK6 TMEM106C TMEM258 NRROS B4GALT3 HNRNPH1 FMNL1 NDUFB11 INHBE XBP1 SLC7A1 TNS3 FADS1 ST6GAL1 EMP3 CAD CLEC7A
UBE2J1 ARPC5L SHMT2 DUS3L DUT MCM6 SRPRA USP5 OTUD5 HAX1 SLC25A5 JCHAIN ATE1 SSRP1 NHP2 SDC1 PSMB6 ESPL1 ERGIC1 HNRNPDL KCNA2 KDELR1 SUMO3 EDNRB IGKC
MRPS16 SLC3A2 HYOU1 MEF2D ATXN2L SLC20A1 DERL1 CCND1 PPIB POLR2G UCHL1 MCL1 MTMR1 SH3PXD2A AQP3 MTHFD1L PLK1 CRTAP IGHE GTF2I GANAB EYA2 NELFCD PAK2 KIF22
RBM3 CNDP2 TMEM87A SRM CREB3L2 PALM2AKAP2 LMNB1 CDT1 SEL1L CD320 ATRAID MRPL37 HMGA1 SEPHS1 SLC7A6 HBD RBBP4 PSMD14 SMC4 PCOLCE2 IGLL5 GLCCI1 SLAMF7
